Gene set: CPC005 VCAP 24H-clebopride maleate-10.0
Species: Homo sapiens
Database: Enrichr library LINCS L1000 Chem Pert
Set type: genes differentially expressed after treatment with a drug or compound
Resource: https://clue.io/

Up-regulated or higher (16):
- APRT (adenine phosphoribosyltransferase)
- AQP1 (aquaporin 1 (Colton blood group))
- ARMH3 (armadillo like helical domain containing 3)
- CBX8 (chromobox 8)
- COLGALT2 (collagen beta(1-O)galactosyltransferase 2)
- CPNE3 (copine 3)
- GCAT (glycine C-acetyltransferase)
- HACD3 (3-hydroxyacyl-CoA dehydratase 3)
- HEMK1 (HemK methyltransferase 1, mitochondrial release factors N(5)-glutamine)
- HESX1 (HESX homeobox 1)
- HNRNPH2 (heterogeneous nuclear ribonucleoprotein H2)
- MAN2B1 (mannosidase alpha class 2B member 1)
- OPLAH (5-oxoprolinase, ATP-hydrolysing)
- SLC37A4 (solute carrier family 37 member 4)
- ZXDB (zinc finger X-linked duplicated B)
- ZXDC (ZXD family zinc finger C)

Down-regulated or lower (25):
CALU, KAT7, L1CAM, NOX4, ZNF839, CDC42, ZNRF4, VPS26C, KHDRBS3, MAU2, WNT7A, MARS1, RPA1, ZP2, RREB1, PPP1R14B, ZRSR2, NOS2, ZNF84, NPEPL1, REEP4, DTX2, ERBIN, TM4SF1, WSB2
